Organism: Homo sapiens
Source: Enrichr library LINCS L1000 CRISPR KO Consensus Sigs
Set type: genes differentially expressed after knockdown, knockout, mutation or overexpression of the named gene
Resource: https://maayanlab.cloud/sigcom-lincs/#/Download

Up-regulated or higher (247):
ABCA12, ACAN, ACP5, ADGRG2, AGR2, AKR7A2, AMIGO2, ANXA6, AQP9, AZGP1, BAG3, BAMBI, BCHE, BCL2A1, BCR, BIRC2, BSPRY, BUD23, BZW2, CALCA, CALML5, CANT1, CCDC22, CCL5, CD36,
CD79A, CD81, CDH1, CDH3, CEACAM5, CHL1, CHRDL1, CHRNA9, CLDN3, CLDN4, CNN1, COBL, COG7, COL2A1, COL9A2, COPS7A, CORO1A, CRYAB, CRYBG1, CSRP1, CST3, CSTA, CTSW, CXCL5, CXCL8,
DDIT4, DDX10, DDX3Y, DEGS1, DES, DHDDS, DNAJC12, DNAJC7, DNM1L, DUSP5, ECM1, EIF1AY, EIF3B, EIF3I, EIF4E2, EIF5A, EIF6, ELF3, ELF5, ENO2, EPCAM, ERBB2, ERP29, FGF13, FOSL1,
FXYD6, G0S2, GALNT11, GMDS, GNLY, GPM6B, GPR137B, GPX3, GSAP, GSTT1, HMGN4, HOPX, HSD11B1, HSPB8, ID4, IER2, IFI6, IL6R, INPP5F, KANK1, KCND3, KDM5D, KLF11, KLK3, KLRK1,
KRT19, KRT23, LAT2, LCK, LCN2, LEFTY1, LGALS3, LPCAT1, LPGAT1, LTBP3, LYN, MAD1L1, MAP4K4, MCAM, MFAP3L, MIA, MLPH, MMP7, MMP9, MOK, MPHOSPH8, MS4A1, MSMB, MYBL1, MYCL,
MYO1F, NBL1, NCAM1, NEBL, NIT2, NKG7, NKX3-1, NPDC1, NPIPB3, NPRL2, NPTX2, NPTXR, NRIP3, NUDT1, NUDT4, ODC1, OSBPL10, OSBPL8, PACSIN2, PAGE4, PCCA, PCSK1, PCTP, PDGFA, PDIA3,
PDLIM3, PDLIM5, PDZK1IP1, PHLDA1, PIK3R1, PITPNC1, PLEKHB1, POLD2, PPIE, PRF1, PROM1, PRPF4, PRR5, PRUNE2, PSAP, PSMB9, PSMD3, PTGES, PTN, PTPRCAP, PTX3, QPCT, RAB25, RADX, RAI14,
RARRES1, RCN1, REEP1, RETREG3, RFNG, RHOC, RPS4Y1, S100P, SAP18, SAT1, SCNN1A, SEL1L3, SERPINA3, SERPINB6, SERPINE2, SIDT2, SINHCAF, SLC12A2, SLC15A2, SLC1A1, SLC44A4, SLC5A1, SLC5A6, SLC7A5, SMTN,
SORBS1, SORBS2, SORD, SOX10, SPINT2, SPON2, SQOR, SRPX, STEAP1, STK10, STK26, SYNE2, SYNM, TAPBP, TARP, TBX3, TCEAL2, TCN1, TENT5C, TFF1, TFF3, TGFA, THBS4, TIMM17B, TIMP4,
TLE2, TMC5, TMEM158, TMX4, TRAPPC3, TRIB2, TRMT2B, TSPAN13, TSPAN4, TUBB2A, TUFT1, TXNIP, UBE2S, UGCG, UPP1, UTP14A, VDAC1, ZDHHC4, ZNF544, ZNF586, ZNF593, ZYX

Down-regulated or lower (244):
ABAT ABHD3 ACADM ACKR3 ACSL4 ADAM10 ADGRL2 ADNP AKR1B10 AKR1C1 AKR1C2 AKR1C3 ALOX5 ANOS1 ANPEP ANXA3 APIP APOH ARNT2 ASF1A ASPA ASPN ATG5 ATP6V1C1 AUH
B3GNT2 BTBD3 CA2 CAP2 CBX1 CCNC CCNG1 CCP110 CD163 CD164 CD40 CD46 CD55 CDA CERS2 CFTR CHSY1 CLCA4 CLDND1 CLEC2B CLIC5 CLNS1A COL3A1 COL4A5 COL5A1
CPOX CXCL10 CYBRD1 CYP4B1 DAPK1 DCPH1 DKK1 DLC1 DLD DMD DNAJA3 DOCK4 DOCK9 DPYD EFEMP1 EFHD1 EIF5B ELP1 EMC2 EML4 ENPP2 EREG EVI2A EXOC5 EXT1
F13A1 F2R F2RL1 FAM171A1 FBN1 FGG FLT1 FNDC3A FNDC3B FOCAD FOLR1 FUT8 FZD6 GAB2 GABRE GASK1B GIMAP6 GJA1 GLS GNAI1 GNAS GOLM1 GPR37 GSTA1 GULP1
HACD3 HDGFL3 HNMT HOXD1 HPGD HSPD1 HSPE1 IFI44 IFI44L IFIT1 IFT57 IL1R1 IQGAP2 ITGA6 ITPRID2 KCNJ2 KCNN3 KIF14 KIF5B KLF7 KRT6A LAMP3 LAPTM4B LEPROT LIMCH1
LMAN1 LMBRD1 LOX LPAR1 LRIG1 LRRC17 LRRN3 LY96 MAGEA3 MAGEA6 MAIP1 MAL MAN1A1 MAN2A1 MARCKS MDFIC ME2 MECOM MEIS2 MFAP2 MFAP4 MFAP5 MID1IP1 MKNK1 MLLT3
MN1 MNAT1 MOB4 MOXD1 MRPL13 MRPS28 MRTFB MTDH MTUS1 MTX2 MXRA5 NDUFB3 NDUFB5 NDUFB6 NDUFS1 NDUFV2 NECTIN3 NHERF1 NIT1 NNT NRGN OXA1L PCDH17 PCLAF PCNA
PDCD10 PDE8A PEG10 PHACTR2 PLA2G4A PLEKHA1 PLTP POLR2K PPIG PSMD10 PTGER4 PTGIS PXDN RAB1A RAPGEF5 RDX RECK REV3L RGCC RGL1 RGS5 RIDA RNASE1 RPRD1A RTN4
S100A9 SC5D SDC2 SDHB SELENOP SF3B1 SGCE SIRT3 SLC25A24 SLC31A2 SLIT2 SLPI SMARCA1 SNX5 SNX7 SOAT1 SOX11 SPIN1 SPRR1B SPRY1 STAM STAP1 TCF12 TCF4 TCFL5
TGFBR2 TLE4 TMEM126B TMEM243 TNFSF10 TPD52L1 TRIM22 TXNDC9 TYMS UCP2 UTRN VSIG4 VSNL1 WIPF1 YIPF5 ZEB1 ZMIZ1 ZNF281 ZNF423

Gene set: FLAD1
